Gene set: LJP009 A375 24H-RAF 265-0.12
Species: Homo sapiens
Database: Enrichr library LINCS L1000 Chem Pert
Set type: genes differentially expressed after treatment with a drug or compound
Resource: https://clue.io/

Up-regulated or higher (63):
- NPY1R (neuropeptide Y receptor Y1)
- CTSK (cathepsin K)
- XBP1 (X-box binding protein 1)
- TNFAIP6 (TNF alpha induced protein 6)
- IGHM (immunoglobulin heavy constant mu)
- CEBPG (CCAAT enhancer binding protein gamma)
- PROM1 (prominin 1)
- CLDN3 (claudin 3)
- NIBAN1 (niban apoptosis regulator 1)
- IGL (immunoglobulin lambda locus)
- CBS (cystathionine beta-synthase)
- HLA-DQA1 (major histocompatibility complex, class II, DQ alpha 1)
- COL10A1 (collagen type X alpha 1 chain)
- SNHG32 (small nucleolar RNA host gene 32)
- WARS1 (tryptophanyl-tRNA synthetase 1)
- PHGDH (phosphoglycerate dehydrogenase)
- PSPH (phosphoserine phosphatase)
- BGN (biglycan)
- SLC7A1 (solute carrier family 7 member 1)
- XPOT (exportin for tRNA)
- LOX (lysyl oxidase)
- MTHFD2 (methylenetetrahydrofolate dehydrogenase (NADP+ dependent) 2, methenyltetrahydrofolate cyclohydrolase)
- LRIG1 (leucine rich repeats and immunoglobulin like domains 1)
- SLC1A4 (solute carrier family 1 member 4)
- CDH11 (cadherin 11)
- YARS1 (tyrosyl-tRNA synthetase 1)
- ANXA3 (annexin A3)
- TP53 (tumor protein p53)
- SHMT2 (serine hydroxymethyltransferase 2)
- ASS1 (argininosuccinate synthase 1)
- EPRS1 (glutamyl-prolyl-tRNA synthetase 1)
- AZGP1 (alpha-2-glycoprotein 1, zinc-binding)
- COL11A1 (collagen type XI alpha 1 chain)
- STC2 (stanniocalcin 2)
- IGLV2-23 (immunoglobulin lambda variable 2-23)
- PYCR1 (pyrroline-5-carboxylate reductase 1)
- TFF1 (trefoil factor 1)
- ATF4 (activating transcription factor 4)
- POSTN (periostin)
- ASPN (asporin)
- GUSBP11 (GUSB pseudogene 11)
- MAPT (microtubule associated protein tau)
- SLC16A6 (solute carrier family 16 member 6)
- TRIM2 (tripartite motif containing 2)
- PCK2 (phosphoenolpyruvate carboxykinase 2, mitochondrial)
- IGLL3P (immunoglobulin lambda like polypeptide 3, pseudogene)
- LRRC15 (leucine rich repeat containing 15)
- ASNS (asparagine synthetase (glutamine-hydrolyzing))
- ECI1 (enoyl-CoA delta isomerase 1)
- IARS1 (isoleucyl-tRNA synthetase 1)
- SLC7A11 (solute carrier family 7 member 11)
- SH3YL1 (SH3 and SYLF domain containing 1)
- NUPR1 (nuclear protein 1, transcriptional regulator)
- IGKV4-1 (immunoglobulin kappa variable 4-1)
- MMP11 (matrix metallopeptidase 11)
- IFIT3 (interferon induced protein with tetratricopeptide repeats 3)
- DDIT4 (DNA damage inducible transcript 4)
- MAGED1 (MAGE family member D1)
- PSAT1 (phosphoserine aminotransferase 1)
- SARS1 (seryl-tRNA synthetase 1)
- FIS1 (fission, mitochondrial 1)
- ARHGEF2 (Rho/Rac guanine nucleotide exchange factor 2)
- THBS2 (thrombospondin 2)

Down-regulated or lower (47):
ACKR3 ADAM19 ALDOC AQP3 BNIP3 C7 CA12 CADM1 CAPZB CDC25A CDC42 CHGB CLU COL4A6 CTSC CYTL1 DDX3Y DUSP5 EIF4G1 FBN2 FHL1 FSCN1 GJA1 GSTM3 HOPX
HSPA8 KCTD12 KDM5D MAF MTF2 NEDD4L NID1 OPN3 PGK1 PHACTR2 PTHLH RPS11 RTN2 S100A2 SFN SLC16A3 SLC20A1 STC1 TACC1 TGFBI TUBA4A WWTR1
